# BRD-K20755323_-666_SW948_6.0_h_40.0_um

Organism: Homo sapiens
Source: Harmonizome dataset LINCS L1000 CMAP Signatures of Differentially Expressed Genes for Small Molecules
Set type: small molecule perturbation
Association: gene-small molecule associations by differential expression of gene following small molecule perturbation
Measurement: gene expression by L1000 assay

Increased expression (66):
- 1060P11.3
- AARS1 (alanyl-tRNA synthetase 1)
- ADM (adrenomedullin)
- ARL4C (ARF like GTPase 4C)
- ASNS (asparagine synthetase (glutamine-hydrolyzing))
- ASPH (aspartate beta-hydroxylase)
- ATF3 (activating transcription factor 3)
- CALM3 (calmodulin 3)
- CALR (calreticulin)
- CCND2 (cyclin D2)
- CD9 (CD9 molecule)
- CDK14 (cyclin dependent kinase 14)
- CDKN1A (cyclin dependent kinase inhibitor 1A)
- CFD (complement factor D)
- CLC (Charcot-Leyden crystal galectin)
- CLIC4 (CLIC family member 4)
- CRISP3 (cysteine rich secretory protein 3)
- CSTA (cystatin A)
- DDIT3 (DNA damage inducible transcript 3)
- DDIT4 (DNA damage inducible transcript 4)
- DNAJB9 (DnaJ heat shock protein family (Hsp40) member B9)
- DSP (desmoplakin)
- FBN2 (fibrillin 2)
- FCGBP (Fc gamma binding protein)
- FHL1 (four and a half LIM domains 1)
- GFPT1 (glutamine--fructose-6-phosphate transaminase 1)
- GLRX (glutaredoxin)
- H1-0 (H1.0 linker histone)
- H2AZ2 (H2A.Z variant histone 2)
- HERPUD1 (homocysteine inducible ER protein with ubiquitin like domain 1)
- HOXC10 (homeobox C10)
- HSP90B1 (heat shock protein 90 beta family member 1)
- HYOU1 (hypoxia up-regulated 1)
- IFRD1 (interferon related developmental regulator 1)
- IGFBP5 (insulin like growth factor binding protein 5)
- ITM2C (integral membrane protein 2C)
- KRT15 (keratin 15)
- NBPF10 (NBPF member 10)
- NEAT1 (nuclear paraspeckle assembly transcript 1)
- NUPR1 (nuclear protein 1, transcriptional regulator)
- PALLD (palladin, cytoskeletal associated protein)
- PDE2A (phosphodiesterase 2A)
- PHGDH (phosphoglycerate dehydrogenase)
- PLPP3 (phospholipid phosphatase 3)
- POSTN (periostin)
- RCAN2 (regulator of calcineurin 2)
- RNASE4 (ribonuclease A family member 4)
- S100A14 (S100 calcium binding protein A14)
- S100A9 (S100 calcium binding protein A9)
- SEC63 (SEC63 protein translocation regulator)
- SERPINB2 (serpin family B member 2)
- SLC1A1 (solute carrier family 1 member 1)
- SLC2A10 (solute carrier family 2 member 10)
- SLC7A11 (solute carrier family 7 member 11)
- SULF1 (sulfatase 1)
- SYNE3 (spectrin repeat containing nuclear envelope family member 3)
- THY1 (Thy-1 cell surface antigen)
- TMEM45A (transmembrane protein 45A)
- TMEM47 (transmembrane protein 47)
- TNNT1 (troponin T1, slow skeletal type)
- TPBG (trophoblast glycoprotein)
- TSC22D3 (TSC22 domain family member 3)
- TXNRD1 (thioredoxin reductase 1)
- UBE2L6 (ubiquitin conjugating enzyme E2 L6)
- UGP2 (UDP-glucose pyrophosphorylase 2)
- VEGFA (vascular endothelial growth factor A)

Decreased expression (35):
ALCAM, ALDH3B2, ATP1B1, CD47, CLU, CTSH, CXCL2, DHCR7, FABP5, FDFT1, GLS, HMGCS1, HSPA8, HSPB1, IFI27, IL13RA2, JPT1, LAMP1, LAPTM4B, LOC100505650, MCOLN1, MRPS30, MX2, PLA1A, RBP1,
RPL36, RPL37A, SFTPB, SLCO1B3, SQLE, TGFBI, TGFBR2, TM4SF1, ZNF217, ZW10
